Set: Adenine_NCI-H460
Species: Homo sapiens
Database: Harmonizome dataset Tahoe Therapeutics Tahoe 100M Perturbation Atlas
Description: Adenine perturbation in NCI-H460 cell line (Tahoe Therapeutics)
Set type: drug perturbation
Association: gene-drug perturbation associations by differential expression of gene following drug perturbation
Measurement: gene expression by RNA-seq

Increased expression (100):
FN1, PM20D1, GAPDH, SPTBN1, COL5A2, HSP90B1, PDE10A, COL8A1, GRAMD1B, MYOF, IGFBP3, NAMPT, EPB41L3, EEF2, FTH1, ESYT2, DYNC1H1, SLC39A8, PGK1, DST, ASPH, LDHA, ELL2, CDH11, TRIO,
EEF1A1, GDA, CXCL8, SH3KBP1, PJA2, RAB3B, FLNB, SPOCK1, SLC7A2, ERO1A, EZR, ABL2, HSPD1, VIM, DGKD, ANXA2, FMNL2, CANX, ANXA1, B2M, ZEB2, PPFIBP1, BASP1, SOD2, ENO1,
HNRNPA1, ERRFI1, OGA, HSP90AB1, SLC44A1, LAMC1, TNFAIP3, PKM, PCBP3, RPH3AL, ZBTB38, HSPA8, UBC, AHNAK, SPTAN1, PDLIM5, P4HA1, KYNU, TXNRD1, XPO1, PABPC1, BZW1, FAM13A, PDIA3, KTN1,
SNCA, DNER, RGS2, SLC2A3, LOC112694756, ITPK1, SLC2A13, TBC1D8, WWTR1, SERPINE2, CUL4B, CSGALNACT1, DOCK5, FAM107B, MCL1, LMAN1, HELZ, HLA-A, CTIF, AGTPBP1, DDIT4, PAG1, KMT2E, PLEKHA5, IFIT3

Decreased expression (100):
- PDE3A (phosphodiesterase 3A)
- CDH13 (cadherin 13)
- PLCB1 (phospholipase C beta 1)
- SMYD3 (SET and MYND domain containing 3)
- NALF1 (NALCN channel auxiliary factor 1)
- DPP10 (dipeptidyl peptidase like 10)
- NCKAP5 (NCK associated protein 5)
- TPT1 (tumor protein, translationally-controlled 1)
- ADAMTS6 (ADAM metallopeptidase with thrombospondin type 1 motif 6)
- PSD3 (pleckstrin and Sec7 domain containing 3)
- LSAMP (limbic system associated membrane protein)
- RPS24 (ribosomal protein S24)
- SEMA3A (semaphorin 3A)
- CADM2 (cell adhesion molecule 2)
- RBMS3 (RNA binding motif single stranded interacting protein 3)
- WARS1 (tryptophanyl-tRNA synthetase 1)
- IMMP2L (inner mitochondrial membrane peptidase subunit 2)
- RPL9 (ribosomal protein L9)
- MARCHF1 (membrane associated ring-CH-type finger 1)
- CYP1B1 (cytochrome P450 family 1 subfamily B member 1)
- BCAS3 (BCAS3 microtubule associated cell migration factor)
- SOX6 (SRY-box transcription factor 6)
- TM4SF1 (transmembrane 4 L six family member 1)
- KIAA0825 (KIAA0825)
- TENM3 (teneurin transmembrane protein 3)
- RPL31 (ribosomal protein L31)
- PDE4D (phosphodiesterase 4D)
- CDK13 (cyclin dependent kinase 13)
- GRB10 (growth factor receptor bound protein 10)
- STEAP1B (STEAP family member 1B)
- RPL26 (ribosomal protein L26)
- AGAP1 (ArfGAP with GTPase domain, ankyrin repeat and PH domain 1)
- UBAP2 (ubiquitin associated protein 2)
- SLCO1C1 (solute carrier organic anion transporter family member 1C1)
- NUFIP2 (nuclear FMR1 interacting protein 2)
- RANBP17 (RAN binding protein 17)
- EXOC4 (exocyst complex component 4)
- RPS21 (ribosomal protein S21)
- FNIP1 (folliculin interacting protein 1)
- RPS13 (ribosomal protein S13)
- TTC28 (tetratricopeptide repeat domain 28)
- EFNA5 (ephrin A5)
- RPS6KC1 (ribosomal protein S6 kinase C1)
- RPS3 (ribosomal protein S3)
- GLS2 (glutaminase 2)
- IARS1 (isoleucyl-tRNA synthetase 1)
- ATRX (ATRX chromatin remodeler)
- RPS12 (ribosomal protein S12)
- MDM2 (MDM2 proto-oncogene)
- CTNND2 (catenin delta 2)
- SEMA3D (semaphorin 3D)
- CMSS1 (cms1 ribosomal small subunit homolog)
- DHRSX (dehydrogenase/reductase X-linked)
- JMJD1C (jumonji domain containing 1C)
- DNAH14 (dynein axonemal heavy chain 14)
- PTMA (prothymosin alpha)
- ZCCHC7 (zinc finger CCHC-type containing 7)
- ARB2A (ARB2 cotranscriptional regulator A)
- COMMD10 (COMM domain containing 10)
- RPS17 (ribosomal protein S17)
- CDC42BPA (CDC42 binding protein kinase alpha)
- SFPQ (splicing factor proline and glutamine rich)
- NDUFAF2 (NADH:ubiquinone oxidoreductase complex assembly factor 2)
- NIBAN1 (niban apoptosis regulator 1)
- COL4A5 (collagen type IV alpha 5 chain)
- NCOA1 (nuclear receptor coactivator 1)
- MTHFD1L (methylenetetrahydrofolate dehydrogenase (NADP+ dependent) 1 like)
- GABRE (gamma-aminobutyric acid type A receptor subunit epsilon)
- GABBR2 (gamma-aminobutyric acid type B receptor subunit 2)
- NTN4 (netrin 4)
- TAS2R14 (taste 2 receptor member 14)
- AEBP2 (AE binding protein 2)
- MBD5 (methyl-CpG binding domain protein 5)
- CREB5 (cAMP responsive element binding protein 5)
- PCDH9 (protocadherin 9)
- ASCC3 (activating signal cointegrator 1 complex subunit 3)
- WDR43 (WD repeat domain 43)
- ZNF644 (zinc finger protein 644)
- PAPPA2 (pappalysin 2)
- RPS19 (ribosomal protein S19)
- RPL23 (ribosomal protein L23)
- PTPRD (protein tyrosine phosphatase receptor type D)
- ADGRB3 (adhesion G protein-coupled receptor B3)
- CMIP (c-Maf inducing protein)
- MAML3 (mastermind like transcriptional coactivator 3)
- RPL36A (ribosomal protein L36a)
- AUTS2 (activator of transcription and developmental regulator AUTS2)
- CCDC138 (coiled-coil domain containing 138)
- RPLP2 (ribosomal protein lateral stalk subunit P2)
- SLC8A1 (solute carrier family 8 member A1)
- RPS25 (ribosomal protein S25)
- PRSS23 (serine protease 23)
- RBM6 (RNA binding motif protein 6)
- HNRNPC (heterogeneous nuclear ribonucleoprotein C)
- TBCA (tubulin folding cofactor A)
- RPL34 (ribosomal protein L34)
- CDKAL1 (CDKAL1 threonylcarbamoyladenosine tRNA methylthiotransferase)
- EIF4G3 (eukaryotic translation initiation factor 4 gamma 3)
- CCDC91 (coiled-coil domain containing 91)
- RBBP6 (RB binding protein 6, ubiquitin ligase)
